Organism: Homo sapiens
Source: Harmonizome dataset LINCS L1000 CMAP CRISPR Knockout Consensus Signatures
Set type: gene perturbation
Association: gene-gene associations by differential expression of gene A following perturbation of gene B
Measurement: gene expression by L1000 assay

Increased expression (250):
S100A8, LTF, S100A12, LCN2, PRG2, CEACAM8, CHI3L1, S100A9, SLC39A8, SERPINB2, DEFA4, MS4A3, XIC, TARP, SCGB2A1, FOLR1, ACTN1, CRISP3, AQP3, CST7, PRTN3, KRT7, KRT15, AZGP1, ALCAM,
CSTA, DNAJA3, PITX3, IGFBP2, KRT14, MMP9, MPO, ALOX5AP, STXBP2, ELANE, RNASE2, TACSTD2, FBXO11, SLPI, CALML5, RGS4, BPI, BCL2A1, CAMP, MAP7, CLC, CDH3, BCHE, KRT5, CD69,
SAMSN1, APMAP, SCGB1D2, MGAM, TPM4, UXT, CTSD, PODXL, CA12, SGK1, HS2ST1, SLC3A1, FCN1, PAX5, RASGRP1, RHOB, TMEM158, MMP7, RNF167, PLIN2, DHRS2, CLDN3, AK4, ENC1, ARG1,
CYTH1, HTRA1, ANXA3, KLK5, H2AC8, MMP8, SMURF2, SLC17A3, CD52, DLK1, SRGN, NPR3, PAH, NRGN, CCL5, MSMO1, KRT23, ARID4A, JMJD6, NETO2, WWC1, SCGB2A2, RFTN1, CCDC47, PRUNE2,
WT1, MLPH, CDC20, XCL1, ITK, TNFAIP3, PCOLCE2, NKG7, GBE1, PGLYRP1, ADAT1, GABRP, SLC22A3, FAM171A1, SLC5A6, TGFB1, PRSS8, FCER1A, ANGPTL3, AKAP12, CHD7, CD19, GSTA1, ACSM3, GPR18,
TDO2, ABLIM1, PNMA2, GPSM3, LCK, PTGER4, CXCL1, CACNA2D2, PCSK1N, CR2, CYP4F3, MS4A1, GRIA2, TCN1, SLCO1B3, LXN, CCL20, RNASE6, PYGB, TRAPPC6A, CAPN3, CCL19, KCNK12, TSPAN12, NSG1,
SLCO1B1, RAB27A, ZYX, CD40, KLRB1, PRSS21, PDIA3, ALDH8A1, AZU1, FABP7, F12, USP14, CLCA2, H1-4, LIMA1, LYN, LRPPRC, POLG2, CCDC198, LAPTM4B, RAD23B, DPYS, ANXA1, CD22, MYBL1,
LECT2, ATP2C1, FTH1, TARBP1, CLEC5A, COLEC11, SMG7, HMGCS1, CLEC2D, ZNF281, SH3BGRL, GINS1, FMO3, DDX6, ZNF580, PRKACB, KLRK1, RGS1, GJA1, IL7R, EMX2, BMP7, PPBP, PON3, CRYM,
CAPN15, ARHGDIB, BASP1, ENG, ITIH3, LRRC31, PLA1A, PMP2, FAIM, MYB, CYP2C8, SRD5A1, SLCO4C1, NMT2, EPX, GPR88, DDAH1, AOX1, IDI1, GALC, ARPP21, ORM1, EXT1, LRRC37A4P, SIX2,
RUBCNL, S100P, MYH9, POMZP3, PPM1H, GZMK, HSD17B6, PITPNC1, CRABP2, TLN1, NPC2, SPOCK2, KRT6A, BBOX1, CYTIP, SCG5, ESM1, SOCS2, DGKZ, F13B, TRAPPC3, SLC2A2, NDFIP1, P4HA1, CYP39A1

Decreased expression (250):
XPO7, RPS4Y1, GSTM3, EIF1AY, KDM5D, CD99, FBLN1, PDGFRL, SSBP2, COL5A2, BMP4, MX1, SELENOP, FIS1, COL15A1, CTSZ, ASPN, C1QTNF3, REG1A, ITIH5, COL11A1, SLC30A1, RAMP1, SPINK1, UBE2E3,
AKR1C2, HERPUD1, ISG15, AKR1C1, SLC7A11, PLA2G2A, CTSK, EXOSC4, RXYLT1, ANXA5, GULP1, MXRA5, CHN1, IGFBP5, COQ8A, SDC2, PCOLCE, SPON2, ZBTB18, OAS1, CHGB, AKR1C3, TENT5A, RGS5, MXRA8,
PDHX, SRC, CDKN1C, ENPP1, STC1, OSR2, GLT8D2, ACTB, EPB41L3, MAFB, MTUS1, SYNE3, ID1, GSN, RSAD2, CFD, SSPN, SERPING1, TBL1XR1, LMO3, ASXL2, TBX3, CHAC1, UBE2B, SPATS2L,
CLU, PALLD, DAAM2, SIRT3, HMBOX1, TRAM1, EEF1A2, PTN, TNS3, JAM2, FBN1, OLFML3, NID1, SELENBP1, CFH, MX2, PPP1R1A, TPM2, DIO2, WNT5A, IFIT1, MT1E, ELK3, MAB21L2, PRDX2,
MFAP4, RBBP4, ARHGEF40, TGFBI, OAZ1, FGFR1, BHLHE41, MPP1, ASS1, APLP2, SASH1, TRPS1, NUDT9, TMT1A, NAAA, AFF1, SERINC5, DDR2, COG7, ZNF532, ACVR1, OAS3, ASPH, COL14A1, OLFML2B,
SPARC, SYT1, KMT5B, TSPAN4, DIXDC1, COX7A1, RALB, NELL2, OAS2, ANGPTL2, MDK, SLC25A37, PBX3, HAPLN1, OLFM1, SST, IL1R1, TMEM135, CHN2, SEMA3C, IDE, TNFRSF10B, FAM13A, CCNG2, SERPINF1,
LAMA2, MATN2, COLEC12, CNOT4, PCSK5, IFI44L, CSE1L, CADM1, UBE2H, ARHGEF12, ELL2, NTM, PRNP, MAP2K6, EPS8, SFRP1, AGR2, CEMIP2, RAB1A, ATP2A2, TWIST1, CRYBG3, PSMC3, MDFIC, TMEM47,
VCAN, AP1S2, NID2, PDGFD, PRRX1, CH25H, TBC1D1, FOXF1, ACD, ZC2HC1A, PRRG1, PSMD11, DCN, IRS1, MYBPC1, WSB2, CYP26B1, PXDN, EDNRA, COL5A1, PELI2, NDN, PLXNB2, FUCA1, FN1,
DES, PAPSS1, UST, SGCD, HSPB8, IL6ST, MMP3, TTC39A, HOXC6, ATP1A2, GRP, GDE1, ZFPM2, TCF4, INTS9, PAMR1, PSAT1, SRSF1, ZNF207, LRP1, STAT3, MGP, WDR48, MBD1, PPP3CA,
REG3A, CD302, COL4A2, SPON1, SMCO4, ATP6V1C1, CD209, NREP, CAPRIN1, GLA, FRZB, TRIP12, PMEPA1, ABCA1, REEP4, SMOX, FBLN2, ARHGAP32, TRIM32, PGD, TMCC2, TNS1, ABCC3, ATF3, EMC2

Set: GYPB
glycophorin B (MNS blood group). Glycophorins A (GYPA) and B (GYPB) are major sialoglycoproteins of the human erythrocyte membrane which bear the antigenic determinants for the MN and Ss blood groups. GYPB gene consists of 5 exons and has 97% sequence homology with GYPA from the 5' UTR to the coding sequence encoding the first 45 amino acids. In addition to the M or N and S or s antigens, that commonly occur in all populations, about 40 related variant phenotypes have been identified. These variants include all the variants of the Miltenberger complex and several isoforms of Sta; also, Dantu, Sat, He, Mg, and deletion variants Ena, S-s-U- and Mk. Most of the variants are the result of gene recombinations between GYPA and GYPB. Alternate splicing results in multiple transcript variants. [provided by RefSeq, Jan 2015] (NCBI Entrez Gene Database, 2994)
Link: https://ncbi.nlm.nih.gov/gene/2994
